Gene set: Chloramphenicol-1500 mg/kg in CMC-Rat-Kidney-3d
Species: Rattus norvegicus
Database: Enrichr library DrugMatrix
Set type: genes differentially expressed in rat or human cells and tissues after a compound
Resource: https://ntp.niehs.nih.gov/drugmatrix/

Up-regulated or higher (327):
Cmpk1, Wdr12, Cept1, Hprt1, Atp5mc1, Mcrip2, Ankrd13c, Mfn2, Calml4, Btg2, Folr1, Cisd3, Trappc2l, Qprt, Kmt2b, Ubl3, Actl6a, Dusp11, Pex1, Macrod1, Washc3, Macroh2a1, Dph3, Timm23, Ezr,
Grpel1, C5h1orf210, Fos, Itpa, Apcs, Pgk1, Selenof, Nedd8, Tmlhe, Alkbh3, Sars1, Egr1, Prdx2, Kifc1, Glod5, Odc1, Atp5po, Timm10, Cmbl, Acads, Cox7b, Coq3, Cebpd, Psmb3, Naxe,
Mrps23, Cyb5b, Slc38a3, UGT1A6, Adh1c, Ctsf, Gnmt, Phpt1, Selenoh, Ca2, Acadl, Miga2, Rps6, Pdcd6ip, Ndufb5, Tmbim6, Dlat, Bud31, Gdi2, Tubb4b, Dus1l, Mgmt, Psat1, Prodh2, Psma6,
Rbp1, St3gal6, Chrac1, Dctpp1, Gstp1, Ufsp2, S100a16, Rbpms2, Fads1, Acsl1, Ostf1, Fam98a, Fmc1, Gars1, Timm13, Ints14, Dhrs11, Churc1, Urod, Ltap1, Mrps7, Tmem147, Psma5, Ftcd, Acox1,
Cisd1, Sar1b, Mrpl45, Bola3, Ehhadh, Dnpep, Ier2, Hmgb1, Ptges2, Sod2, Pet100, Hnrnpm, Gsta2, Clybl, Fgf9, Tmed9, Diaph1, Id3, Atp5mc2, Mrpl15, Uap1l1, Rnf7, Nubp1, Hpn, Zfp36,
Ripk4, Bri3, Lamp2, Ppp1r1a, Cox14, Psmb7, Hddc2, Tst, Ctsl, Exosc4, Trap1, Tle5, Txn1, Thada, Mdh1, Man2c1, Use1, Gstm1, Gsta3, Eci3, Trappc6a, Abhd17c, Mrpl53, Echdc2, Coprs, Tmem256,
Psph, Ldhal1, Dnajc24, Ptcd3, Tnfrsf9, Ciao2a, Pah, Gem, Osgin1, Nherf1, Adamts1, Lamtor1, Ntmt1, Ephx1, Clk4, Pcolce, Decr1, Cops4, Mrpl16, Nat8f3, Ccng1, Rack1, Selenow, Pfdn5, Paxx,
Timm8a1, Bola1, Emc10, Commd9, Tbce, Ndufa10l1, Naxd, RGD1564906, Depp1, Banf1, Txnip, Rps15, Lhpp, Pop5, Shmt2, Haao, Atf3, Pmpca, C1qbp, Bpnt1, Mpst, Sat2, Rab17, Cul3, Dis3l,
Nudt7, Ift38, Polr2f, Ndufa5, Eif5, Mcm3ap, Apoc1, Cryab, Pitpnb, Dynll2, Rab11fip5, Gpx2, Tarbp2, Mrpl28, Tmem116, Ddc, Klc1, Cmc1, Fam111a, Araf, Tcp1, Atp5mc3, Gstt3, Pfdn1, Yrdc,
Slc22a12, Pex39, Derl1, Acadvl, F3, Atp5mf, RGD1561181, Hspbp1, Prp2, Rps19, Jagn1, Tagln2, Rpl23, Uqcc2, Atp1b1, Ahcy, LOC364802, Abcb6, Fn3k, Mterf4, Vps25, Tfrc, Acaa2, Cdk1, Jtb,
Scnm1, Psmc2, Sertad1, Slc25a4, Junb, Zfp36l1, Ccdc126, Acaa1b, Ndufb10, Mbl1, Cog2, Hadhb, Id1, Rpsa, Slco1a8, Mrps33, Slc17a5, Hspe1, Med25, Adtrp, Ak3, Gadd45a, Cdhr5, Sod1, Gadd45gip1,
Slc25a25, Clns1a, Med21, Rangrf, Tbca, Rab5if, Rnaset2, Slc22a1, Ndufaf3, Babam2, Psme1, Rpl39, Rps17, Mif, Fahd2a, Flna, Ephx2, Ndufb11, Atp6v0b, Dnajc15, Fuom, C18h18orf32, Fbxo9, Dram2, Ap2m1,
S100a4, C1h11orf58, Tyrobp, Jun, Plcg1, Dusp5, Acsl4, Tmem14c, Snrnp27, Fxyd2, Akr7a3, Khk, Cope, Ntf3, Timcc, Cyp2e1, Mrpl11, Atraid, Fth1, Ipo7, Ndufa3, Hexa, Klc4, Fbxw5, Ankrd37,
Plpbp

Down-regulated or lower (273):
Bnip3l, Cdc5l, Lyz2, Dock9, Slc22a2, Gnb1, Hmga2, Myh9, Atp6v1a, Defb1, Maf1, Mogs, Dpys, Ccni, Eef2, Tgm2, Palm2akap2, G6pc1, Apoe, Cmtr1, Serp1, Cd63, Ilk, Pxmp2, Pacc1,
Kank1, Cpd, Srsf5, Scfd1, Plekhb2, Esd, Pgm2, Slc25a3, Agxt2, Aadat, Acy1, Serping1, Septin2, Nrep, Lrp2, Akr1a1, Cd74, Tubb5, RGD1565889, Calb1, Lgals3bp, Cycs, Amfr, Spp1, Cbx6,
Tff3, Cyp51, Slc9a3, Dmgdh, Hbs1l, Bkgd, Cpq, Nit1, Sostdc1, Hsd11b2, Dek, Clta, Pts, Rpl29, Mpnd, Ddx6, Galnt11, Cdkn1c, Kdelr1, Pbld1, Mgat4b, Rpl32, Cxcl12, Scp2, Fbp1,
PTHR1, Acsm2, Eps8, Copa, Rab29, Col6a3, Prkar2a, Plau, Ciapin1, Vdac2, Rin2, Trim3, Cltc, Apoo, Cd2bp2, Prdx1, Immt, Ctsh, Igfbp5, Tpcn1, Hao2, Ypel3, Psma4, Slc3a1, Dpp4,
Hmgn1, Comt, Rbm39, Maf, Ppp1cc, Grem1, Nme1, Ppp2ca, Cubn, Igfbp3, Fam120a, Glul, Lamp1, Cdc42, Smpd1, Anxa1, Nedd4, Nptxr, Uqcrh, Nisch, Camk2n1, Pip4k2c, Kdelr2, Vdac3, Atp5f1d,
Snw1, Nme2, Prph, Ggh, Pklr, Puf60, Nit2, Anpep, Rida, Selenop, Mag, Cndp1, Cltrn, Pck1, Tagln, Col4a5, Copz1, Umod, Bckdk, Col4a1, Tnc, Tnni3, Tmed2, Ybx1, Bach1,
Cyp4a8, Ltbp4, Rnf5, Ndufb8, Sypl1, Mgp, Sult1c2a, Slc22a18, Ube2z, Rpl6, Gatm, Mxd4, Slco1a1, Acta2, LOC690109, Uba2, Ivns1abp, Degs1, Stard7, Kiaa1191, Fbln5, Gng13, Csrp1, Eif4g2, Tardbp,
Slc7a7, Cxxc5, Slc27a2, Hnrnpk, Nap1l4, Sumo3, Fmo1, Sdcbp, Epcam, Mrfap1, Dgkg, Dao, Atp6v0e2, Rps8, Rraga, Abhd14b, Sparc, Jade1, Atp5f1a, Rbbp7, Ldhb, Hipk1, Pole4, Anxa5, Nlrp6,
Pnp, Tpt1, Ppp2r1b, Wls, Trak1, Gc, Nid2, Ldha, C13h1orf115, Phb2, Cp, Trim28, Acss2, Dio1, Spon1, Coa5, Egf, Popdc2, Alas2, Srsf11, Hnmt, Uqcrc2, Fmo3, Ces1c, Taldo1,
Pon2, Tspan3, Spp2, Fam20c, Cdh1, Gclc, Pdia3, Slc25a10, Mkln1, Tmem248, Rarres2, Plpp3, Nudt4, Ibsp, Atp6ap2, Gpm6a, Psmd2, Aspa, Sorbs1, Atp2b1, Tmem150a, Chpt1, Septin4, Rps11, Rbis,
Tpm4, Pcbp1, LOC100910973, Wbp2, Tmem50b, Hadh, Stmn1, Clp1, Pttg1ip, P4hb, Phldb1, Copb2, Enpep, LOC103690178, Msrb1, Mrpl27, Aldh6a1, Ndfip1, Dstn, Tns1, Pecr, Son, Slc6a8
